Gene set: CPC006 A375 6H-piplartine-10.0
Species: Homo sapiens
Database: Enrichr library LINCS L1000 Chem Pert
Set type: genes differentially expressed after treatment with a drug or compound
Resource: https://clue.io/

Up-regulated or higher (57):
- ABR (ABR activator of RhoGEF and GTPase)
- ADH5 (alcohol dehydrogenase 5 (class III), chi polypeptide)
- AKAP8L (A-kinase anchoring protein 8 like)
- AKAP9 (A-kinase anchoring protein 9)
- ALG12 (ALG12 alpha-1,6-mannosyltransferase)
- AMPH (amphiphysin)
- ANK1 (ankyrin 1)
- AP2S1 (adaptor related protein complex 2 subunit sigma 1)
- AURKA (aurora kinase A)
- BBX (BBX high mobility group box domain containing)
- BEND5 (BEN domain containing 5)
- C5 (complement C5)
- CAP2 (cyclase associated actin cytoskeleton regulatory protein 2)
- CBLL1 (Cbl proto-oncogene like 1)
- CCKBR (cholecystokinin B receptor)
- CHD8 (chromodomain helicase DNA binding protein 8)
- CMPK1 (cytidine/uridine monophosphate kinase 1)
- CORO1A (coronin 1A)
- COX7B (cytochrome c oxidase subunit 7B)
- CPNE3 (copine 3)
- DICER1 (dicer 1, ribonuclease III)
- FOXC2 (forkhead box C2)
- GABBR2 (gamma-aminobutyric acid type B receptor subunit 2)
- GABRG2 (gamma-aminobutyric acid type A receptor subunit gamma2)
- GMFB (glia maturation factor beta)
- HEMK1 (HemK methyltransferase 1, mitochondrial release factors N(5)-glutamine)
- HNF4G (hepatocyte nuclear factor 4 gamma)
- HSP90B1 (heat shock protein 90 beta family member 1)
- HSPA1L (heat shock protein family A (Hsp70) member 1 like)
- HSPH1 (heat shock protein family H (Hsp110) member 1)
- IFNGR1 (interferon gamma receptor 1)
- IGHM (immunoglobulin heavy constant mu)
- IGLL1 (immunoglobulin lambda like polypeptide 1)
- KLF9 (KLF transcription factor 9)
- LAP3 (leucine aminopeptidase 3)
- LOX (lysyl oxidase)
- MPP3 (MAGUK p55 scaffold protein 3)
- NFIB (nuclear factor I B)
- NPHP4 (nephrocystin 4)
- NR0B1 (nuclear receptor subfamily 0 group B member 1)
- NR0B2 (nuclear receptor subfamily 0 group B member 2)
- NUDT21 (nudix hydrolase 21)
- OR10H2 (olfactory receptor family 10 subfamily H member 2)
- PAGR1 (PAXIP1 associated glutamate rich protein 1)
- PHGDH (phosphoglycerate dehydrogenase)
- PKLR (pyruvate kinase L/R)
- PNLIPRP2 (pancreatic lipase related protein 2 (gene/pseudogene))
- PTMA (prothymosin alpha)
- REEP4 (receptor accessory protein 4)
- REG1CP (regenerating family member 1 gamma, pseudogene)
- RETREG2 (reticulophagy regulator family member 2)
- RPA1 (replication protein A1)
- RREB1 (ras responsive element binding protein 1)
- UBE2C (ubiquitin conjugating enzyme E2 C)
- USP22 (ubiquitin specific peptidase 22)
- WASHC4 (WASH complex subunit 4)
- ZWINT (ZW10 interacting kinetochore protein)

Down-regulated or lower (38):
AGK, ALDH3B1, AMACR, AP1M2, ARHGAP33, ARL1, ASF1B, ATP2C1, ATP6V1C1, AZI2, BAHCC1, BBIP1, BCAT1, BHLHE40, BNIP3L, CABIN1, CARMIL1, CBS, CCN2, CLDN7, COPB2, CREBZF, DCAF8, DHRS2, DHX9,
FANCI, FCGBP, FKBP4, GFAP, GINS3, LIPA, NPRL2, NTRK2, POP4, STAT5B, ZNF821, ZNF83, ZNF862
